Gene list: Plcg2 Divergent Microglial Trem2-Dependent GSE144120 4
Species: Homo sapiens
Database: Enrichr library RNAseq Automatic GEO Signatures Human
Study: GSE144120
Set type: genes differentially expressed between conditions of a GEO RNA-seq study

Up-regulated or higher (250):
ABCF1, AC010970.2, ANAPC11, AP2A2, ATP2B1, ATP5MJ, BASP1, BBS7, BIRC3, BIRC5, BRCA1, BRD2, BRIX1, BUB3, C15orf61, C1orf35, C5orf63, CAV1, CBX3, CCT3, CCT5, CDC25A, CDT1, CENPF, CETN3,
CKAP2L, CNP, COL1A1, COL1A2, COL3A1, COL6A3, COX5A, CPT1A, CSNK1E, CWF19L2, CYFIP2, DAZAP1, DDX54, DKC1, DOK6, DSP, DUT, EBNA1BP2, EEF2, EIF2AK1, EIF3CL, EIF3F, EIF3H, EIF4A1, ELOB,
EMC3-AS1, ENSA, FAU, FBN1, FGF23, FN1, FUNDC2, GADD45GIP1, GCC1, GDF11, GNG11, GOLGA8B, GSPT1, H1-2, HDDC2, HEBP2, HELLS, HES1, HINT1, HMGA2, HMGB1P5, HMGN1P38, HMGN2, HNRNPUL2, HOOK1,
HOXA10, HOXA9, HOXD11, ID3, IGFBP3, IL18BP, INCENP, INHBA, ITGA1, ITGB8, JMJD8, KCNJ2, KHSRP, KLHDC2, KLLN, KRR1, LETM1, LRRC75A, MBD3, MCM4, MDH2, METAP2, MFHAS1, MMAB, MME,
MMP10, MRPL20, MRPL42, MRPL51, MRPS12, MRPS21, MRTO4, NACA4P, NARF, NASP, NAXE, NCALD, NDUFS6, NEFL, NME1, NPM1, NPRL2, NR2F2, NTMT1, NUCKS1, NUCLEOLIN, NUTF2, P2RX5-TAX1BP3, P2RY11, PARK7,
PCLAF, PDGFA, PHLDA3, PIN4, PLS3, PMAIP1, POLR1G, POLR2E, POLR3H, POLR3K, POMT2, POP5, POU4F1, PRMT1, PSMD8, PTMA, PTMS, RABL6, RACK1, RAD9A, RAN, RANBP1, RCC1, RGMA, RNF10,
ROMO1, RP11-331G2.6, RP11-603J24.9, RPL10, RPL11, RPL13, RPL13A, RPL14, RPL17, RPL17-C18orf32, RPL18, RPL18A, RPL21, RPL22, RPL23, RPL24, RPL26, RPL27A, RPL3, RPL31, RPL32, RPL34, RPL35A, RPL36, RPL36A,
RPL37, RPL37A, RPL38, RPL4, RPL41, RPL5, RPL6, RPL7, RPL7A, RPL8, RPLP1, RPS10, RPS14, RPS15, RPS15A, RPS17, RPS18, RPS19, RPS21, RPS23, RPS24, RPS26, RPS27A, RPS28, RPS3,
RPS3A, RPS4X, RPS5, RPS6, RPS8, RPSA, RRM2, SCRG1, SERPINE2, SFXN4, SIX1, SKA2, SLC25A6, SLC4A1, SMARCC1, SNRPD1, SNRPD3, SOD1, SOX4, SPEN, SPRYD4, SSRP1, STMN1, TCOF1, TFAP2A,
TFPI2, TIMM13, TIMM8B, TMEM161A, TNIP3, TNPO3, TOMM22, TOP2A, TRAF1, TRAP1, TSPAN6, TUBA1B, TUBB, UBE2S, UBE3C, UBL5, UQCRH, UQCRQ, UTP11, YWHAE, ZNF121, ZNF3, ZNF302, ZNF428, ZNF430

Down-regulated or lower (250):
ACOT2, ACSL3, ACTB, ACTG1, ACTR10, ADAM10, ADAM9, ADAMDEC1, ADM, AFF1, AFF4, ALOX5, ALOX5AP, ANKRD1, ANOS1, ANXA5, AP1S2, APLP2, AQP9, ARL6IP1, ARLN, ARPC1B, ARSB, ASAH1, ATP6AP2,
ATP6V1A, ATP6V1H, AZIN1, B2M, B4GALT1, BOD1L1, BRI3, C3AR1, CALD1, CALM2, CAP1, CCL18, CCL2, CCL7, CD14, CD163, CD44, CD48, CD53, CD84, CD86, CD9, CEBPB, CEMIP, CHI3L1,
CHIT1, CHMP5, CHST11, CITED2, CLEC7A, COXFA4L3, CSF2RB, CTNNB1, CTSB, CTSC, CTSH, CTSL, CTSS, CYBB, CYSTM1, DAB2, DAPK1, DBI, DDX5, DMXL2, DPYSL3, DSE, EHD4, EIF1B, EIF4G2,
EPB41L3, EPSTI1, FAR1, FBXO32, FCER1G, FCGR1A, FCGR3A, FKBP15, FTL, G0S2, GALC, GASK1B, GCA, GCH1, GIMAP1, GLUL, GNB4, GNS, GOLM2, GPR34, GPR65, GPR82, GRB2, GRIP2, H1-0,
HCK, HERPUD1, HEXB, HIF1A, HLA-B, HNRNPLL, IARS2, IDH1, IFI30, IFI6, IFNGR1, IGSF6, IL13RA1, IL6ST, IRS2, ITGB5, ITM2B, KCNE3, KCTD12, KLF3, KLF7, LAMP2, LAPTM5, LCP1, LCP2,
LDHA, LEPROT, LGMN, LIPA, LPL, LYSMD2, LYZ, MAF, MAFB, MARCHF1, MAT2B, MDH1, MERTK, MFSD1, MMP7, MOB1A, MPEG1, MPZL1, MS4A4A, MS4A6A, MS4A7, MTMR6, MYL12A, NAMPT, NCEH1,
NCKAP1L, NCOA4, NDN, NNMT, NOP10, NPC2, NPL, NRP1, NSF, OAS1, OLR1, OSTM1, PAQR3, PARP9, PCK2, PDCD6IP, PECAM1, PGK1, PIK3AP1, PJA2, PLAUR, PLSCR1, PMP22, PPP1R18, PRDM1,
PRKAR1A, PSAP, PSMA6, PTPN12, PTPRC, PYGL, QDPR, RAB1A, RAB21, RAP1A, RAP2A, RCAN1, RCOR1, RNASE6, RNF13, RNF130, RP2, RPS6KA3, S100A11, S100A6, S100A8, SAMSN1, SAT1, SDC2, SDCBP,
SEL1L, SERINC1, SERP1, SERPINB1, SERPINE1, SGK1, SGPP1, SH3BGRL3, SIRPA, SLC11A1, SLC25A40, SLC30A1, SLC31A1, SLC39A8, SLCO2B1, SNAP23, SNX10, SNX2, SNX3, SPINT2, SPP1, SRGN, STAT1, STOM, TFRC,
TGFBI, TGFBR1, TGFBR2, TGM2, THBS1, THOC7, TIMP2, TLR8, TM6SF1, TM9SF2, TMEM50B, TMEM79, TMSB4X, TNFSF13, TRIM22, TXNIP, UBE2D1, UGP2, UHMK1, VIM, VMA22, VSIG4, VWA5A, ZFAND3, ZFAND5
